AC-24-NX95_10uM
Homo sapiens, Harmonizome dataset NIBR DRUG-seq U2OS MoA Box Gene Expression Profiles

Dose=10uM, (S)-blebbistatin, MYH9 gene inhibitor;MYH10 gene inhibitor targeting MYH9, MYH10 (Novartis, 5287792)

Link: https://pubchem.ncbi.nlm.nih.gov/compound/5287792
Set type: drug perturbation
Association: gene-drug perturbation associations by differential expression of gene following drug perturbation
Measurement: gene expression by RNA-seq

Increased expression (11):
- TIMM8B (translocase of inner mitochondrial membrane 8 homolog B)
- RPS5 (ribosomal protein S5)
- RPS3 (ribosomal protein S3)
- MZT2B (mitotic spindle organizing protein 2B)
- COX6B1 (cytochrome c oxidase subunit 6B1)
- RPL18A (ribosomal protein L18a)
- RPL28 (ribosomal protein L28)
- TIMP1 (TIMP metallopeptidase inhibitor 1)
- MRPL13 (mitochondrial ribosomal protein L13)
- RPL18 (ribosomal protein L18)
- RPL34 (ribosomal protein L34)

Decreased expression (1):
- COTL1 (coactosin like F-actin binding protein 1)
